# A549 PREDNISONE 10UM 24H

Organism: Homo sapiens
Source: Enrichr library Sciplex Drug Perturbation Signatures 2025
Set type: genes differentially expressed after treatment with a drug or compound
Resource: https://jaspar.elixir.no/

Up-regulated or higher (500):
ABCC2 ABCF2 ABHD2 ABRAXAS2 ABTB3 ACAD10 ACER3 ACLY ACTG1 ADAMTS10 ADAR ADCY8 AFF1 AHNAK2 AIG1 AK4 AKIRIN1 AKR1C1 AKR1C2 AKR1C3 ALDH1A1 ALDH3A1 ALDH3A2 ALDH3B1 AMBRA1
ANKFY1 ANKRD11 ANKRD12 ANLN ANO10 ANXA2 ANXA4 ANXA8L1 AOPEP ARHGAP11B ARHGAP17 ARHGAP32 ARID2 ARID4B ARL3 ARPP19 ARRB1 ARSL ASPM ATP10A ATP5F1E ATP5MC3 AURKB B4GALT5 BAZ1B
BCL11B BCL9L BDP1 BICD1 BRCA1 CACNB4 CALM1 CALM2 CAMK1D CAMKMT CANX CAPZB CARS2 CAVIN1 CCAR1 CCDC150 CCDC18 CCDC80 CCDC97 CCND1 CD151 CD63 CD81 CENPF CENPK
CENPP CEP290 CEP83 CHCHD10 CHCHD3 CHD3 CHD9 CHST11 CLDN2 CLMN CLPTM1 CLTC CNIH4 CNOT4 COPS6 CORO2A COX5B COX8A CPEB4 CPLX2 CSDE1 CSK CSNK1A1 CUEDC1 CYBA
CYBC1 CYTH3 D2HGDH DAD1 DCTN4 DDRGK1 DDX54 DEGS1 DENND4C DENND5A DENR DHCR7 DIAPH3 DLST DNA2 DNM2 DOCK10 DOCK9 DPF2 DSCAM DST DSTN DZIP1 ECHS1 EEF2
EFNA5 EGFR EIF1AX EIF3A EIF3H EIF3K EIF5AL1 ELMOD3 EML6 EMP2 ENO1 EP400 EPB41L4A EPS15L1 EXOC6B EXOSC1 EZH2 FANCD2 FBN2 FBXO21 FGD4 FGD6 FKBP5 FLNA FLNB
FTH1 FTL FXYD2 GALNT10 GAPDH GBE1 GCLM GCN1 GFOD2 GGNBP2 GLIS3 GLS2 GNAQ GNPDA1 GOLPH3 GPATCH8 GPC6 GPHN GSTCD GTF2E2 GTF3C1 GTF3C2 HACD3 HAPSTR1 HAUS6
HDGF HDLBP HMBS HMGB1 HMGCS1 HNF1A HNRNPD HS6ST1 HSD17B11 HSF1 HSP90AA1 HSP90AB1 HSP90B1 HSPA4 HSPA5 HSPBP1 HSPH1 ID3 IGF2BP1 IGFBP4 ILRUN IMMP2L INPP4B INTS6 INVS
IQGAP1 IQGAP2 IRF2BPL IRS1 ITGB1 ITM2B ITPR3 JAK1 JAZF1 JOSD2 KDELR2 KIAA1671 KIF21A KIF23 KIF5B KMT2A KMT2E KPNB1 KRCC1 KRT18 KRT19 KRT7 KRT8 KRT81 KTN1
LANCL1 LAPTM4A LARP1B LARP4B LCLAT1 LDHA LDHB LDHD LGR4 LIN28B LMNA LRP1B LRRC41 MAGI3 MAP2K1 MAPKAP1 MARK3 MASTL MBD4 MED27 MEGF9 MEIS2 MGST1 MIDN MKI67
MKNK2 MLEC MMAB MOB3A MORC4 MRPL19 MRPS18A MRPS18B MRTFA MSRB3 MTHFD1 MTOR MTX2 MUSK MYEOV MYL6 MYO5C MYPOP NACA NAMPT NASP NCAPD2 NCKAP5 NCLN NCOA3
NCOA4 NDUFS8 NFIA NFIB NHERF1 NLN NONO NOP2 NOP56 NOP58 NRCAM NRDC NRG2 NRIP1 NT5C3A NTRK3 NUCKS1 OAZ1 ORAI2 OSBPL1A P4HB PABPC1 PACSIN2 PAFAH1B3 PALS2
PARP4 PARVB PCDH9 PCDHB16 PCLAF PCSK6 PDCD11 PDCD6 PDE4D PDE7A PDGFD PDHA1 PDSS2 PDXK PDZD11 PDZD8 PFKFB3 PFN1 PGK1 PHB2 PHF12 PHF20L1 PHPT1 PICALM PIGX
PITX1 PLCE1 PLEC PLEKHA7 PNN POLR2B POTEF PPDPF PPP2R1A PPP2R5C PRKCI PRKRA PRMT3 PRR11 PTDSS2 PTGR1 PTK2 PTOV1 PTPN14 PTPN18 PUM3 PYM1 RAP1GDS1 RBBP6 RBBP7
RBM5 RCOR1 RDX RERE REV3L RNASE3 RNF213 RNF43 RPL15 RPL27 RPL30 RPLP0 RPLP1 RPRD2 RPS11 RPS14 RPS16 RPS17 RPS2 RPS3 RPS4X RPS9 RRM2 RSRC1 RSRC2
RTN4 RUSC2 S100A10 S100A6 SART1 SCAF11 SCMH1 SDC1 SEL1L SEMA3C SETX SFPQ SH3RF2 SIPA1L3 SIRT7 SKA2 SKAP2 SLC25A12 SLC31A1 SLC7A5 SLF2 SMARCC1 SMARCD1 SMC3 SMG1
SMG7 SMIM44 SNAPC3 SNX6 SOS1 SPG7 SPIDR SRBD1 SRGAP1 SRPK2 SRSF4 ST3GAL1 STAG2 STAT5B STK35 STOX2 SUMF2 SUPT16H SUZ12 SYF2 SYNE2 SYNM SYT17 TAF15 TAMM41
TASOR2 TBC1D31 TBC1D5 TBC1D8 TBCK TBX3 TCF20 TEAD1 TECPR2 TFG TFPI2 TGFBR1 TGOLN2 THOC2 THSD4 TIMM13 TKT TMBIM6 TMCC1 TMEM160 TMEM184C TMEM230 TMEM245 TMEM68 TMPO
TMSB10 TNS3 TOMM40 TOP1 TOP2A TPI1 TRAM1 TRIM14 TRIM56 TRMT61B TSPAN15 TTC7A TUBA1B TUBB6 TUBD1 TUBGCP5 TUFM UBE2E3 UBL4A UBR5 UBTF UGGT2 UQCC2 USP9X VCP
VEZT VPS45 VSIG10 WASHC4 WDR35 WDR45 WWC1 WWC2 WWTR1 XRCC5 YME1L1 YWHAB YY1AP1 ZBTB20 ZBTB38 ZC3H4 ZCCHC14 ZFP36L1 ZFR ZNF367 ZNF496 ZNF518A ZNF586 ZNF618 ZSWIM6

Down-regulated or lower (500):
AAK1, AARS1, ABCC1, ABCC3, ABL2, ACACA, ACBD3, ACTR2, ACYP2, ADAM17, ADGRA3, ADNP, AEBP2, AGAP1, AGFG1, AHI1, AKAP9, AKR1B1, AKR1B10, AKT3, ANK3, ANKIB1, ANKS1A, ANTXR1, ANXA11,
AP1G1, AP1S3, APP, ARHGAP21, ARHGAP26, ARHGAP5, ARHGEF28, ARL15, ASH1L, ASXL1, ATE1, ATG10, ATM, ATP1B1, ATP2B1, ATP8B1, ATRAID, ATRX, AUH, AVL9, AVPI1, BABAM2, BAIAP2L1, BASP1, BCAS3,
BIRC6, BLVRB, BMPR1A, BMPR1B, BRD4, BRWD1, BTBD9, CA12, CACNA1D, CACNA2D1, CAPN2, CAPNS1, CCNY, CD46, CEACAM6, CELF1, CERS6, CHD6, CHD8, CLIC4, CLIP1, CLIP2, CLIP4, CLU, CMIP,
CMTM4, CNKSR3, CNTN1, CNTNAP3, CNTNAP3B, COL5A2, COQ10B, CORO1C, CP, CPLANE1, CPSF7, CREM, CRK, CRLF3, CSGALNACT1, CTSB, CUL3, CUX1, CYB5B, CYP24A1, CYSTM1, DAND5, DDB2, DENND4A, DENND5B,
DGKG, DIS3L2, DMXL1, DNAAF9, DNAJC1, DNAJC7, DNMBP, DNPEP, DOCK5, DROSHA, DUSP5, DYM, DYNC1H1, EAPP, EGLN1, EGR1, EHBP1, ELF2, ELF3, EML4, ENOSF1, EPAS1, EPB41L5, EPHX1, ERC2,
ERO1A, ETFA, ETNK1, EVA1C, EXOC4, EXT1, EZR, FA2H, FAM107B, FAM177A1, FAM193B, FARS2, FBXL20, FBXO11, FBXW7, FCGBP, FCHSD2, FHIT, FHL2, FLVCR1, FMNL2, FN1, FNDC3A, FNDC3B, FOSL1,
FOXK1, FRY, FUT8, FYCO1, GABRB3, GALNT11, GART, GATAD2A, GCNT3, GDNF, GFPT1, GLG1, GLYR1, GMDS, GNB1, GNB5, GOLGA3, GOLGA4, GOLGB1, GOLM1, GOSR1, GPCPD1, GPD2, GPRC5A, GPRIN3,
GPX2, GRAMD1B, GRB14, GRN, GSR, GTF2F2, GULP1, HACD2, HDAC8, HIP1, HKDC1, HLA-E, HM13, HOMER2, HSPA9, IBTK, ICE2, IGBP1, IGF1R, IGFBP3, IGSF1, IRS2, ITCH, ITGB5, ITSN2,
JMJD1C, JPT1, KATNIP, KDM3B, KDM6A, KIAA1549, KIFC3, KLF12, KLF13, KMT5B, KYNU, LAMB1, LARGE1, LARP1, LCOR, LOC102724023, LPGAT1, LPP, LRBA, LRMDA, LRRK1, LTBP1, LYN, LYRM4, MACF1,
MACROD2, MAGI2, MAP1B, MAP3K5, MAP4K4, MAP7, MARK4, MBOAT7, MCU, MDM2, MED29, MIB1, MICU1, MINK1, MKLN1, MLLT3, MOK, MPG, MPHOSPH9, MPRIP, MPZ, MPZL1, MRPL13, MSH3, MTDH,
MTFMT, MTHFD1L, MTUS1, MUC13, MUC5AC, MUC5B, MYADM, MYO10, MYO1B, MYO1D, MYOF, MZF1, N4BP2L2, NBAS, NCEH1, NCOA1, NCOA7, NCOR1, NECTIN2, NEDD4, NEDD9, NEK1, NFAT5, NFATC3, NFE2L2,
NHSL1, NLK, NOSTRIN, NPAS2, NPLOC4, NQO1, NQO2, NR2C1, NR3C1, NR4A1, NR4A2, NRF1, NRG1, NSD1, NSD2, NSD3, NUCB1, OGA, OLA1, OPHN1, OSBPL8, OSMR, P3H2, PAPSS2, PARD3,
PARD3B, PATJ, PAWR, PCCA, PCED1B, PCNX2, PDE3A, PDE8A, PDIA4, PDIA6, PDK4, PDLIM5, PDS5A, PER2, PIGL, PIKFYVE, PKN1, PLA2G4A, PLAA, PLCB4, PLD3, POGZ, POLR2A, PPIB, PPP1R9A,
PPP2R2A, PPP4R3A, PPP4R3B, PRC1, PRELID2, PREPL, PSMB7, PSMD11, PSMD8, PTBP3, PTEN, PTGES2, PTP4A1, PTPN4, PTPRJ, PTPRM, PUM2, QSER1, RAB10, RAB1A, RAB7A, RALGAPA1, RAP1B, RASAL2, RASSF3,
RBFOX3, RBL2, RBM25, RBM39, REEP3, REPS1, RFX2, RFX7, RGS17, RHPN2, RIN2, RIOK3, RNF111, RNF13, RNF19A, RNF216, RNF38, RORA, RPAP2, RPH3AL, RPL10A, RPL23A, RPN1, RPN2, RPS12,
RPS19, SCN9A, SEC22A, SEC31A, SENP6, SEPTIN6, SERINC5, SETD5, SFTPA2, SFXN5, SH3KBP1, SH3PXD2A, SH3RF1, SHANK2, SHLD1, SHLD2, SHTN1, SIDT1, SINHCAF, SLC12A2, SLC22A3, SLC23A1, SLC25A21, SLC25A3, SLC2A13,
SLC35B4, SLC35F3, SLC38A1, SLC39A11, SLC39A14, SLC7A11, SLK, SLTM, SMAD2, SMAD5, SMAD6, SMC4, SMC6, SMG5, SMIM14, SND1, SNRNP70, SNX9, SOCS6, SPG11, SPNS1, SPPL3, SPRED2, SQSTM1, SS18L1,
SSH2, ST6GAL2, STRN, SUPT6H, SYNJ2, SYT1, TACC1, TACC2, TAF1, TANK, TAOK1, TBL1X, TENT2, TENT4B, TESC, TFAP2A, TFCP2, TFPI, TGFBR3, TGIF1, THSD7A, TLK2, TM4SF1, TM4SF20, TMED10,
TMEM192, TMOD3, TNFRSF10B, TNFSF15, TNPO1, TNRC6B, TPD52, TPM3, TPM4, TRIO, TSG101, TTC17, TTC28, TTC3, TTC39B, U2SURP, UBE2D2, UBR3, UBXN2A, UCK2, UGDH, UNC5D, USP7, UTY, VASP,
VDAC2, VIRMA, VMP1, VPS13B, VPS54, VRK2, WAC, WDFY2, WDR20, WDR44, WWOX, WWP1, XRN2, YWHAQ, YWHAZ, YY1, ZCCHC7, ZFC3H1, ZKSCAN1, ZMIZ1, ZNF254, ZNF280D, ZNF644, ZNF652, ZZEF1
